CPC006 SKMEL28 6H-azd8055-10.0
Homo sapiens, Enrichr library LINCS L1000 Chem Pert

Set type: genes differentially expressed after treatment with a drug or compound
Resource: https://clue.io/

Up-regulated or higher (68):
- AAMDC (adipogenesis associated Mth938 domain containing)
- ABCA5 (ATP binding cassette subfamily A member 5)
- ABCA6 (ATP binding cassette subfamily A member 6)
- ACLY (ATP citrate lyase)
- ADD3 (adducin 3)
- ADGRE5 (adhesion G protein-coupled receptor E5)
- AGK (acylglycerol kinase)
- ALMS1 (ALMS1 centrosome and basal body associated protein)
- ALOX5AP (arachidonate 5-lipoxygenase activating protein)
- ATXN2L (ataxin 2 like)
- B4GALT7 (beta-1,4-galactosyltransferase 7)
- CAPN10 (calpain 10)
- CASP1 (caspase 1)
- CASP6 (caspase 6)
- CCHCR1 (coiled-coil alpha-helical rod protein 1)
- CCNE2 (cyclin E2)
- CDK10 (cyclin dependent kinase 10)
- CEP68 (centrosomal protein 68)
- CFAP68 (cilia and flagella associated protein 68)
- CLU (clusterin)
- CNOT6 (CCR4-NOT transcription complex subunit 6)
- COPS7B (COP9 signalosome subunit 7B)
- COPS8 (COP9 signalosome subunit 8)
- CRIPT (CXXC repeat containing interactor of PDZ3 domain)
- CUL9 (cullin 9)
- CXCL9 (C-X-C motif chemokine ligand 9)
- DAPK1 (death associated protein kinase 1)
- DCAF6 (DDB1 and CUL4 associated factor 6)
- DERA (deoxyribose-phosphate aldolase)
- DTNA (dystrobrevin alpha)
- EAF2 (ELL associated factor 2)
- EID1 (EP300 interacting inhibitor of differentiation 1)
- ENSA (endosulfine alpha)
- FBXO5 (F-box protein 5)
- HAVCR1 (hepatitis A virus cellular receptor 1)
- HAX1 (HCLS1 associated protein X-1)
- HBB (hemoglobin subunit beta)
- HDGFL3 (HDGF like 3)
- HTR3A (5-hydroxytryptamine receptor 3A)
- ICA1 (islet cell autoantigen 1)
- IGFALS (insulin like growth factor binding protein acid labile subunit)
- IGHM (immunoglobulin heavy constant mu)
- IL13RA1 (interleukin 13 receptor subunit alpha 1)
- INPP5D (inositol polyphosphate-5-phosphatase D)
- ITGA5 (integrin subunit alpha 5)
- ITGA8 (integrin subunit alpha 8)
- KIAA0753 (KIAA0753)
- KLF3-AS1 (KLF3 antisense RNA 1)
- LOX (lysyl oxidase)
- MIA2 (MIA SH3 domain ER export factor 2)
- MLNR (motilin receptor)
- NPAS1 (neuronal PAS domain protein 1)
- NPM1 (nucleophosmin 1)
- NR0B2 (nuclear receptor subfamily 0 group B member 2)
- PDE4DIP (phosphodiesterase 4D interacting protein)
- PHC1 (polyhomeotic homolog 1)
- PLEKHH3 (pleckstrin homology, MyTH4 and FERM domain containing H3)
- RPAIN (RPA interacting protein)
- SCYL3 (SCY1 like pseudokinase 3)
- SMARCD2 (SWI/SNF related BAF chromatin remodeling complex subunit D2)
- SYNRG (synergin gamma)
- TAPBPL (TAP binding protein like)
- TBC1D1 (TBC1 domain family member 1)
- USP22 (ubiquitin specific peptidase 22)
- UTP14A (UTP14A small subunit processome component)
- WNT6 (Wnt family member 6)
- ZWILCH (zwilch kinetochore protein)
- ZWINT (ZW10 interacting kinetochore protein)

Down-regulated or lower (67):
- AASS (aminoadipate-semialdehyde synthase)
- ABCE1 (ATP binding cassette subfamily E member 1)
- ADCY2 (adenylate cyclase 2)
- ADGRB1 (adhesion G protein-coupled receptor B1)
- ADH5 (alcohol dehydrogenase 5 (class III), chi polypeptide)
- AKTIP (AKT interacting protein)
- ALDH3B1 (aldehyde dehydrogenase 3 family member B1)
- ALDOA (aldolase, fructose-bisphosphate A)
- ANAPC5 (anaphase promoting complex subunit 5)
- ANXA11 (annexin A11)
- APOC4 (apolipoprotein C4)
- ARHGAP25 (Rho GTPase activating protein 25)
- ARMC9 (armadillo repeat containing 9)
- ASGR1 (asialoglycoprotein receptor 1)
- ASGR2 (asialoglycoprotein receptor 2)
- ATP6V0C (ATPase H+ transporting V0 subunit c)
- ATP6V1D (ATPase H+ transporting V1 subunit D)
- B3GNT1
- BAHD1 (bromo adjacent homology domain containing 1)
- BCAT1 (branched chain amino acid transaminase 1)
- BCL6 (BCL6 transcription repressor)
- BMAL1 (basic helix-loop-helix ARNT like 1)
- BRCA2 (BRCA2 DNA repair associated)
- BRD3OS (BRD3 opposite strand)
- C6orf62 (chromosome 6 open reading frame 62)
- CCND3 (cyclin D3)
- CCNF (cyclin F)
- CCT8 (chaperonin containing TCP1 subunit 8)
- CEP135 (centrosomal protein 135)
- CEP85 (centrosomal protein 85)
- CFLAR (CASP8 and FADD like apoptosis regulator)
- CORO1A (coronin 1A)
- CST5 (cystatin D)
- CYP1A2 (cytochrome P450 family 1 subfamily A member 2)
- DSG2 (desmoglein 2)
- DUSP4 (dual specificity phosphatase 4)
- DYNLL1 (dynein light chain LC8-type 1)
- EED (embryonic ectoderm development)
- EIF2B2 (eukaryotic translation initiation factor 2B subunit beta)
- ERBB3 (erb-b2 receptor tyrosine kinase 3)
- FMO2 (flavin containing dimethylaniline monoxygenase 2)
- GABBR1 (gamma-aminobutyric acid type B receptor subunit 1)
- GATA3 (GATA binding protein 3)
- GBE1 (1,4-alpha-glucan branching enzyme 1)
- GOSR2 (golgi SNAP receptor complex member 2)
- H4C4 (H4 clustered histone 4)
- HNRNPDL (heterogeneous nuclear ribonucleoprotein D like)
- HS3ST1 (heparan sulfate-glucosamine 3-sulfotransferase 1)
- HSP90AB1 (heat shock protein 90 alpha family class B member 1)
- KCND3 (potassium voltage-gated channel subfamily D member 3)
- LHCGR (luteinizing hormone/choriogonadotropin receptor)
- LINC00588 (long independently transcribed non-coding RNA 588)
- LMX1B (LIM homeobox transcription factor 1 beta)
- MAPKBP1 (mitogen-activated protein kinase binding protein 1)
- MELK (maternal embryonic leucine zipper kinase)
- METTL4 (methyltransferase 4, N6-adenosine)
- NGRN (neugrin, neurite outgrowth associated)
- NOC2L (NOC2 like nucleolar associated transcriptional repressor)
- PAX8 (paired box 8)
- PHGDH (phosphoglycerate dehydrogenase)
- POLD4 (DNA polymerase delta 4, accessory subunit)
- RAB27A (RAB27A, member RAS oncogene family)
- RPAP1 (RNA polymerase II associated protein 1)
- RRP1B (ribosomal RNA processing 1B)
- SESN1 (sestrin 1)
- TMEM267 (transmembrane protein 267)
- TUBB6 (tubulin beta 6 class V)
